Organism: Homo sapiens
Source: CM4AI KOLF21J CRISPRi Gene Perturbation Atlas, Harmonizome

Up-regulated genes (214):
AASDHPPT, ABCA2, ABCG8, ACP3, ACSS1, ACTG2, ADGRA1, AGBL4, AKAP3, ALX4, ARHGAP9, ARHGDIB, ATOH1, AURKC, B3GNT3, B3GNT9, BATF2, BCAS1, BEND6, BIN2, BRDT, C2CD4D, C5orf47, CACNA1F, CAMK2B,
CASQ1, CATSPERT, CBLIF, CCT4, CD247, CD27, CD300A, CD7, CDK20, CEACAM19, CFAP65, CHADL, CHRNA10, CLCN1, CLPP, COMMD1, CPLX4, CRYGN, CTRL, CUL5, CYP1A1, CYP2F1, DAD1, DCST1, DDTL,
DENND2D, DHRS9, DISP1, DISP2, DNAH12, DPP7, DRC12, DSEL, DUXB, ECHDC2, ECRG4, EMCN, EPHA10, FAM177B, FAM186A, FAM240C, FBP1, FGF16, FKBP1A, FMO2, FNDC11, FSCN3, FXR2, GABRG1, GALNT10,
GBA3, GBX1, GCNT3, GFOD1, GH2, GIPR, GJA10, GNA15, GPAT3, GPR37L1, GUCY2D, H4C15, HES3, HEXA, HSPA1L, HTR6, IFIH1, IHO1, IL12A, IRX5, ITGAL, ITGB1BP2, KCNRG, KIAA1210, KIAA1755,
KISS1, KLF1, KLF9, KRI1, KRT86, LEP, LINGO3, LOC124903233, LRRC3, LRRIQ1, LTB, LVRN, LY6L, MAP1LC3C, MEST, MFSD6L, MGAM, MINAR1, MINAR2, MINDY4B, MRPL39, NDST4, NFE2, NGB, NKX6-2,
NOTCH2NLB, NPIPB7, NRSN1, OGT, ORM2, OXR1, PABPC4, PADI1, PCDHB14, PCDHGA11, PCDHGA2, PCDHGC3, PCGF2, PDE6C, PGRMC1, PIGL, PLA2G5, PLIN4, POSTN, PRDM5, PRR15, PRSS21, PRSS57, PSMA8, PSME4,
PTGDR, RAB27B, RAB3GAP2, RAMACL, RAMP1, RASA4B, RASD2, RASL11A, RIC8B, ROM1, RP1L1, RTN4RL1, SCUBE1, SCUBE2, SELE, SELENOI, SGCG, SH3RF1, SH3YL1, SHC2, SHISA8, SIX1, SLC16A14, SLC22A25, SLC27A4,
SLC2A2, SMAD1, SMIM47, SMTN, SNX4, SOD2, SORCS1, SP140, SPDYE2B, SPRED2, STAP2, STARD6, STK3, STRA8, SYNCRIP, SYNGR4, TAAR1, TDRD1, TESPA1, THEM5, TMC3, TMEM132E, TREML1, TSPAN2, TTPA,
UBA7, UGT2B15, UTS2R, VPS13B, VTN, WDR48, ZBED6, ZDHHC11B, ZMYND12, ZNF225, ZNF436, ZNF471, ZNF540, ZNF648

Silenced gene: MARCHF7
